# Genotoxic agents overexpression responsive stress, PMC5874662 (Table2)

Organism: Homo sapiens
Source: Enrichr library Table Mining of CRISPR Studies
Set type: hits from tables of published CRISPR screens

Genes (9):
- ATP7A (ATPase copper transporting alpha)
- BRCA2 (BRCA2 DNA repair associated)
- CYCS (cytochrome c, somatic)
- GCLC (glutamate-cysteine ligase catalytic subunit)
- RRP1 (ribosomal RNA processing 1)
- SIRT1 (sirtuin 1)
- SOD1 (superoxide dismutase 1)
- SOD2 (superoxide dismutase 2)
- XRCC5 (X-ray repair cross complementing 5)

Study: PMC5874662
